Set: CRCGN015_MCF10A_48H:O06
Species: Homo sapiens
Database: Harmonizome dataset Carcinogenome Chemical Perturbation Carcinogenicity Signatures
Description: UnTrt perturbation at 48 h in MCF10A (Carcinogenome)
Set type: small molecule perturbation
Association: gene-small molecule perturbation associations by differential expression of gene following small molecule perturbation
Measurement: gene expression by L1000 assay

Increased expression (23):
- MYLK (myosin light chain kinase)
- SLC37A4 (solute carrier family 37 member 4)
- AXIN1 (axin 1)
- SMIM40 (small integral membrane protein 40)
- GRWD1 (glutamate rich WD repeat containing 1)
- WIF1 (Wnt inhibitory factor 1)
- FPGS (folylpolyglutamate synthase)
- MAPK9 (mitogen-activated protein kinase 9)
- ZNF384 (zinc finger protein 384)
- ZNF761 (zinc finger protein 761)
- SNRPC (small nuclear ribonucleoprotein polypeptide C)
- SAP30L (SAP30 like)
- TOMM34 (translocase of outer mitochondrial membrane 34)
- PUS3 (pseudouridine synthase 3)
- CCDC85B (coiled-coil domain containing 85B)
- LAIR2 (leukocyte associated immunoglobulin like receptor 2)
- NFRKB (nuclear factor related to kappaB binding protein)
- TCOF1 (treacle ribosome biogenesis factor 1)
- MEX3C (mex-3 RNA binding family member C)
- ZNF7 (zinc finger protein 7)
- TRAPPC4 (trafficking protein particle complex subunit 4)
- ASAP1 (ArfGAP with SH3 domain, ankyrin repeat and PH domain 1)
- NUDT9 (nudix hydrolase 9)

Decreased expression (24):
- GRN (granulin precursor)
- YME1L1 (YME1 like 1 ATPase)
- CDKN1B (cyclin dependent kinase inhibitor 1B)
- KRT7 (keratin 7)
- SYNPO2L (synaptopodin 2 like)
- CDK5RAP3 (CDK5 regulatory subunit associated protein 3)
- VIM (vimentin)
- FOXJ3 (forkhead box J3)
- CYBA (cytochrome b-245 alpha chain)
- CUL2 (cullin 2)
- NAGK (N-acetylglucosamine kinase)
- PDLIM1 (PDZ and LIM domain 1)
- FOXE1 (forkhead box E1)
- ITGB1 (integrin subunit beta 1)
- CYP24A1 (cytochrome P450 family 24 subfamily A member 1)
- ANKRD10 (ankyrin repeat domain 10)
- TEX14 (testis expressed 14, intercellular bridge forming factor)
- FARP2 (FERM, ARH/RhoGEF and pleckstrin domain protein 2)
- PGAM2 (phosphoglycerate mutase 2)
- UGGT2 (UDP-glucose glycoprotein glucosyltransferase 2)
- CSRP3 (cysteine and glycine rich protein 3)
- KLHL41 (kelch like family member 41)
- HRC (histidine rich calcium binding protein)
- VASH2 (vasohibin 2)
